Set: CPC006 PL21 6H-BRD-A41451487-160.0
Species: Homo sapiens
Database: Enrichr library LINCS L1000 Chem Pert
Set type: genes differentially expressed after treatment with a drug or compound
Resource: https://clue.io/

Up-regulated or higher (96):
- AAK1 (AP2 associated kinase 1)
- ABHD2 (abhydrolase domain containing 2, acylglycerol lipase)
- ADAM10 (ADAM metallopeptidase domain 10)
- ADH5 (alcohol dehydrogenase 5 (class III), chi polypeptide)
- AK2 (adenylate kinase 2)
- ALDOA (aldolase, fructose-bisphosphate A)
- ALOX5AP (arachidonate 5-lipoxygenase activating protein)
- AMIGO2 (adhesion molecule with Ig like domain 2)
- ANGPT2 (angiopoietin 2)
- ANKMY1 (ankyrin repeat and MYND domain containing 1)
- ANKRA2 (ankyrin repeat family A member 2)
- ANKRD26 (ankyrin repeat domain 26)
- AP3S2 (adaptor related protein complex 3 subunit sigma 2)
- APEH (acylaminoacyl-peptide hydrolase)
- APEX1 (apurinic/apyrimidinic endodeoxyribonuclease 1)
- ARID4A (AT-rich interaction domain 4A)
- ASRGL1 (asparaginase and isoaspartyl peptidase 1)
- ATP11B (ATPase phospholipid transporting 11B (putative))
- BCL11A (BCL11 transcription factor A)
- BRD3OS (BRD3 opposite strand)
- C2CD5 (C2 calcium dependent domain containing 5)
- CACNG4 (calcium voltage-gated channel auxiliary subunit gamma 4)
- CACNG5 (calcium voltage-gated channel auxiliary subunit gamma 5)
- CASP1 (caspase 1)
- CCL25 (C-C motif chemokine ligand 25)
- CCR3 (C-C motif chemokine receptor 3)
- CCT8 (chaperonin containing TCP1 subunit 8)
- CD33 (CD33 molecule)
- CD40 (CD40 molecule)
- CDC14A (cell division cycle 14A)
- CDC14B (cell division cycle 14B)
- CDH3 (cadherin 3)
- CDHR1 (cadherin related family member 1)
- CETN1 (centrin 1)
- CHRD (chordin)
- CHRNG (cholinergic receptor nicotinic gamma subunit)
- CLEC1B (C-type lectin domain family 1 member B)
- CLN5 (CLN5 lysosomal BMP synthase)
- COPZ2 (coat protein complex I subunit zeta 2)
- CORO1A (coronin 1A)
- CYP2E1 (cytochrome P450 family 2 subfamily E member 1)
- CYP2J2 (cytochrome P450 family 2 subfamily J member 2)
- DMAC2 (distal membrane arm assembly component 2)
- DNAJC6 (DnaJ heat shock protein family (Hsp40) member C6)
- DNTTIP2 (deoxynucleotidyltransferase terminal interacting protein 2)
- DYNC2LI1 (dynein cytoplasmic 2 light intermediate chain 1)
- DYRK2 (dual specificity tyrosine phosphorylation regulated kinase 2)
- DZIP1 (DAZ interacting zinc finger protein 1)
- EIF4B (eukaryotic translation initiation factor 4B)
- ELF5 (E74 like ETS transcription factor 5)
- ENPP1 (ectonucleotide pyrophosphatase/phosphodiesterase 1)
- ERLIN1 (ER lipid raft associated 1)
- ESR1 (estrogen receptor 1)
- FAM234B (family with sequence similarity 234 member B)
- FZD7 (frizzled class receptor 7)
- GNB5 (G protein subunit beta 5)
- GRID2 (glutamate ionotropic receptor delta type subunit 2)
- GUCY1B1 (guanylate cyclase 1 soluble subunit beta 1)
- HIGD1B (HIG1 hypoxia inducible domain family member 1B)
- HMOX1 (heme oxygenase 1)
- IDUA (alpha-L-iduronidase)
- IFNA2 (interferon alpha 2)
- IL16 (interleukin 16)
- ITGA8 (integrin subunit alpha 8)
- KRIT1 (KRIT1 ankyrin repeat containing)
- LAMP2 (lysosome associated membrane protein 2)
- LSM14A (LSM14A mRNA processing body assembly factor)
- MARS1 (methionyl-tRNA synthetase 1)
- NFIB (nuclear factor I B)
- NPRL3 (NPR3 like, GATOR1 complex subunit)
- NRXN3 (neurexin 3)
- NVL (nuclear VCP like)
- PGM1 (phosphoglucomutase 1)
- PKP3 (plakophilin 3)
- PLEKHH3 (pleckstrin homology, MyTH4 and FERM domain containing H3)
- PLSCR1 (phospholipid scramblase 1)
- PTGDR (prostaglandin D2 receptor)
- RAB5C (RAB5C, member RAS oncogene family)
- SGF29 (SAGA complex associated factor 29)
- SHB (SH2 domain containing adaptor protein B)
- SLC27A3 (solute carrier family 27 member 3)
- SNCA (synuclein alpha)
- SOS2 (SOS Ras/Rho guanine nucleotide exchange factor 2)
- SPAG4 (sperm associated antigen 4)
- ST8SIA3 (ST8 alpha-N-acetyl-neuraminide alpha-2,8-sialyltransferase 3)
- STX1A (syntaxin 1A)
- TBC1D1 (TBC1 domain family member 1)
- TGFBR2 (transforming growth factor beta receptor 2)
- TMEM230 (transmembrane protein 230)
- TRIM13 (tripartite motif containing 13)
- UBR7 (ubiquitin protein ligase E3 component n-recognin 7)
- VAPB (VAMP associated protein B and C)
- ZNF407 (zinc finger protein 407)
- ZNF821 (zinc finger protein 821)
- ZWINT (ZW10 interacting kinetochore protein)
- ZXDB (zinc finger X-linked duplicated B)

Down-regulated or lower (41):
ACAA1, ACTL7A, ADRB2, APOC4, ARHGAP33, ASIC2, ATP4B, BFAR, BRCA1, BSPRY, CD84, CDK10, CENPC, CFLAR, COG7, CTSD, CXCR1, DNAJC4, DPP6, ECEL1, EML3, EN1, FN1, GPR88, HSPH1,
IMPG1, ITCH, KIF17, KIF20A, LHCGR, MELK, MLLT11, MTERF3, NRAS, PFKL, PRB1, RAB27A, RRP1B, TIMM9, USP22, ZNF586
